Set: GSE151090 5 V 1 VERTEPORFIN HUMAN
Species: Homo sapiens
Database: Enrichr library RummaGEO DrugPerturbations 2025
Study: GSE151090
Set type: genes differentially expressed after treatment with a drug or compound
Resource: https://rummageo.com/

Up-regulated or higher (518):
AAK1, AAMP, AAR2, ABITRAM, ABLIM3, ABRAXAS2, ACTR8, ADAM17, ADPRM, ADPRS, ADRM1, AIFM2, AIRIM, AKR1B1, AKR1B10, AKR1C1, ALG2, AMPD2, ANXA5, AP1AR, AP3S2, ARCN1, ARF4, ARFGAP3, ARFIP2,
ARIH2, ARMCX1, ARMCX3, ASB7, ATF3, ATF4, ATG12, ATG13, ATP6V0A2, ATP6V0B, ATP6V1B2, ATP6V1C1, ATP6V1E1, BCAS2, BCL11B, BET1, BFAR, BHLHA15, BIRC3, BLZF1, BMS1, BNIP1, BNIP3L, BRD2, BRIX1,
BSDC1, BTN3A1, C1orf52, C21orf91, C22orf23, C5orf22, C6orf62, C8orf88, CAMTA2, CCDC174, CCDC93, CCNDBP1, CDK2AP2, CDKL3, CHD1, CHMP5, CIAO2B, CLCN6, CLINT1, CLIP1, CLIP4, CLK3, CNBP, CNST, COA6,
COA7, COG1, COPB2, COPS5, COPZ1, COQ10B, COX19, COX7A2L, CREB3L4, CRYBG2, CSGALNACT2, CSNK2A2, CSNK2B, CUL3, CUTC, CWC25, CYB561, CYSTM1, DCAF10, DCUN1D2, DDIT3, DDX18, DDX27, DDX55, DDX56,
DERL2, DFFA, DGKE, DHDDS, DLGAP3, DNAJA2, DNAJB9, DNAJC2, DNAJC24, DNAJC5, DNPEP, DPH2, DPH3, DPM1, DUSP12, DUSP16, DUSP3, DUSP5, DYM, DYRK3, EIF1, EIF1B, EIF2A, EIF3A, EIF3D,
EIF3J, EIF3M, ELOVL6, EMG1, ENTPD7, EOLA2, ERN1, EXOC6B, FAM24B, FAM91A1, FASTKD2, FBXO32, FBXW10, FEM1C, FGF13, FGFR1OP2, FICD, FKBP11, FKBP2, FLCN, FNIP1, FOSL1, FOXN2, FTL, FTSJ1,
FYRD1, GABARAPL1, GADD45A, GALK2, GAPVD1, GATAD1, GBE1, GDAP2, GDI2, GFPT1, GHITM, GIGYF2, GLRX3, GLTP, GMPPA, GMPPB, GNA13, GNL2, GNL3, GNPDA1, GOLGA4, GOLGA8B, GOLPH3L, GOLT1B, GORASP2,
GOSR2, GPATCH3, GRPEL1, GSDME, GSTO1, GTF2H1, GTF3C3, GTPBP2, GTPBP4, H2AC6, H2BC15, HDLBP, HINFP, HIPK2, HSPA9, HSPBAP1, IBTK, IFT20, IL31RA, ILRUN, IMP4, IQCB1, IRF2, IRS2, ITM2C,
JAGN1, KANSL3, KCTD14, KIAA1671, KLHL24, KLHL28, LAMTOR3, LARP1B, LDAF1, LGALS8, LIMS1, LPIN2, LRRC1, LRRC49, LRRC59, LURAP1L, LYRM4, LZTFL1, MAD2L1BP, MAFF, MAFG, MANF, MAPK6, MAX, MCPH1,
MED10, MED8, METTL1, MEX3C, MIS12, MIURF, MOK, MON1B, MORF4L2, MPHOSPH10, MRM3, MRPS30, MSTO1, MTDH, MTFR1, MXD1, MYDGF, MYG1, MYNN, MYSM1, NANS, NCR3LG1, NDEL1, NDUFAF4, NEK3,
NFIL3, NFX1, NFXL1, NGDN, NGLY1, NIBAN1, NIFK, NOB1, NOL8, NOP58, NRBF2, NSD3, NSFL1C, NSUN2, NSUN4, NT5C2, NUFIP1, NUMB, NUP88, NUS1, ORMDL1, OSER1, OSGIN1, PARP14, PCGF5,
PCNP, PELO, PFDN2, PFN2, PGM3, PIGA, PIK3C3, PISD, PLEKHB2, PLPP5, PMM2, PMS1, PNO1, PNPLA8, POLR1D, POLR3A, POLR3C, POLR3D, POLR3E, PPARA, PPP1R15A, PPP4R3B, PRDM4, PREB, PRELID3B,
PRKAB1, PRKAG2, PSMA1, PSMA3, PSMA5, PSMB2, PSMB5, PSMB7, PSMC4, PSMC6, PSMD11, PSMD7, PTPDC1, PTRH2, R3HCC1L, RAB18, RAB1A, RAB3GAP2, RAB7A, RAB8B, RABGGTB, RAD23A, RALA, RASSF1, RB1CC1,
RBBP4, RBM28, RBM34, RBM39, RBM48, RBM7, RHOQ, RIOK2, RIOK3, RIPK2, RLIG1, RLIM, RMP64, RNASE7, RND3, RNF185, RNF25, RNF4, RPAIN, RPF1, RPF2, RPGR, RPL7L1, RPS23, RPS27,
RPS6KC1, RRAGC, RRN3, RSL1D1, RSL24D1, RTCA, RTN4, RTRAF, RWDD2A, SAP30BP, SDE2, SDF2L1, SEC13, SEC22B, SEC23B, SEC23IP, SEC24A, SEC24D, SEC31A, SEC61B, SEC61G, SELENOI, SELENOK, SELENOS, SERP1,
SERPINB8, SETD4, SETX, SF3B2, SF3B5, SF3B6, SLC10A7, SLC17A5, SLC25A38, SLC30A7, SLC33A1, SLC35F6, SLC3A2, SLC6A6, SLFN11, SLU7, SMAP1, SMCR8, SMG1, SMIM26, SNAPC5, SND1, SNW1, SNX13, SOCS6,
SPART, SPCS2, SPCS3, SPIRE1, SPRING1, SQSTM1, SRP19, SRP72, SRPRB, SRXN1, SSR2, SSR3, STX3, STX5, SUPV3L1, TAF13, TAF1A, TAF1D, TALDO1, TATDN1, TAX1BP1, TBC1D15, TBC1D23, TBK1, TCEAL9,
TENT2, TEX10, TFB2M, THSD1, TIMM17A, TIMM23, TIMM9, TINF2, TMED2, TMEM170A, TMEM186, TMEM208, TMEM258, TMEM39A, TMEM71, TNIP1, TNPO1, TPT1, TRIB3, TRIM16, TRIM25, TRIM35, TSLIG1, TSPYL2, TSR1,
TTC1, TTC4, TTLL7, TULP3, TVP23C-CDRT4, TWNK, TXNL1, U2SURP, UBAP1, UBE2D3, UBE2H, UBE2J1, UBIAD1, UBQLN1, UBXN1, UBXN4, UFM1, UIMC1, USO1, USP15, USP21, USP3, USP32, USP36, USP8,
USPL1, UTP25, VPS26A, VPS26C, VPS37A, VTA1, WDR36, WDR43, WDR55, WIPI1, WSB1, WTAP, YAE1, YIPF6, YME1L1, YPEL5, YTHDF2, ZBTB41, ZC3H11A, ZC3H15, ZCCHC17, ZCCHC7, ZFAND2A, ZKSCAN5, ZMYM5,
ZNF140, ZNF146, ZNF148, ZNF202, ZNF22, ZNF24, ZNF274, ZNF277, ZNF3, ZNF37A, ZNF420, ZNF581, ZNF622, ZNF761, ZNF830, ZNF84, ZNG1E, ZZZ3

Down-regulated or lower (492):
ABCA2, ABI3BP, ACD, ACTBL2, ACTG1, ACTN4, ADAM10, AEBP1, AGPAT1, AHNAK, ALAD, ALG6, ANGPTL5, ANLN, ANP32E, ANPEP, ANTXR1, AOPEP, APLP2, APMAP, APP, ARHGAP11A, ARL6IP1, ARLN, ASF1B,
ASPM, ATAD2, ATP6AP1, ATP6AP2, ATRN, AURKA, AURKB, B3GLCT, B4GAT1, BARD1, BCAP31, BCOR, BGN, BIRC5, BLM, BLOC1S1, BMPR2, BOC, BRCA1, BRCA2, BRIP1, BSG, BUB1, BUB1B, C18orf54,
C1R, C1S, C21orf58, C6orf89, CALM3, CALU, CASP2, CAV1, CAVIN1, CBX5, CCDC34, CCDC88A, CCL7, CCN2, CCN6, CCNA2, CCNB1, CCNE2, CCNF, CD151, CD320, CD59, CD81, CD82, CD99,
CD99L2, CDC20, CDC25C, CDC45, CDC50A, CDC7, CDCA3, CDCA5, CDCA7L, CDCA8, CDK1, CDK2, CDKN2C, CDKN3, CENPE, CENPF, CENPM, CENPN, CENPW, CEP55, CEP78, CFB, CFH, CHAF1B, CHID1,
CIP2A, CKAP2, CKAP2L, CLSPN, COL11A1, COL14A1, COL5A1, COL5A2, COL6A1, COL6A3, COMT, COXFA4L2, CPQ, CPZ, CREB3L1, CRIP2, CSE1L, CTNND1, CTSA, CTSB, CYB5R3, DAG1, DBI, DCK, DCXR,
DDR2, DEPDC1, DEPDC1B, DHDDS, DHFR, DHRS3, DHX34, DLGAP5, DNA2, DNAJC9, DNASE2, DNMT1, DPY19L1, DTL, DYNC2I2, DZIP3, ECM1, ECT2, EEIG2, EFEMP2, EFR3B, EMC1, EME1, EMP1, EMP3,
ENHO, EPB41L2, ERCC6L, ERG28, ERGIC3, ERLIN1, ESCO2, ETFB, EVL, EXO1, EXT2, FAABTP, FAM20C, FAM234A, FANCD2, FANCI, FAT1, FGFBP1, FIRRM, FITM2, FKBP7, FN1, FOXM1, FRRS1, FSCN1,
FSTL1, FXYD6-FXYD2, GALNT15, GANAB, GBA1, GCNT1, GDF6, GEN1, GGCX, GINS1, GINS2, GINS4, GLCE, GLG1, GM2A, GNS, GPAA1, GPC6, GRN, GTSE1, GUSB, H1-1, H1-5, H2AZ1, H2AZ2,
H3-3B, H4C15, HELLS, HFE, HJURP, HLA-DPA1, HLTF, HMGB2, HMGN2, HMGN3, HMMR, HRCT1, HSPG2, HTRA1, ICMT, ID1, ID3, IFITM2, IL11RA, ITFG1, ITGA11, ITGA5, ITGB1, ITGB1BP1, ITIH5,
ITM2C, JAG1, JAM3, JPT1, KIF11, KIF14, KIF15, KIF18B, KIF20A, KIF20B, KIF22, KIF23, KIF2C, KIFC1, KNL1, KNTC1, LAMA4, LAMB3, LAMP2, LDLR, LDLRAD4, LGMN, LIMCH1, LMBRD1, LMNB2,
LNPK, LOXL2, LPCAT3, LPCAT4, LRP11, LRPAP1, LRRC15, LTBP3, LUM, MAD2L1, MAGED1, MAN1B1, MAN2B2, MAPK10, MBTPS2, MCM10, MCM3, MCM4, MCM5, MDFIC, MEGF8, MELK, MFAP4, MFGE8, MKI67,
MN1, MYBL1, MYBL2, MYL6, NAA38, NAGA, NAP1L3, NAPEPLD, NASP, NAV1, NCAPD2, NCAPD3, NCAPG, NCAPG2, NCAPH, NCSTN, NDC1, NDC80, NEK2, NEO1, NEURL1B, NFIX, NIPSNAP1, NME4, NPTN,
NRM, NT5E, NUCB1, NUCKS1, NUF2, NUSAP1, OIP5, P3H2, P4HA1, P4HA2, PAFAH1B3, PALMD, PARPBP, PBK, PCDH18, PCDHGA11, PCDHGA2, PCDHGB3, PCDHGB5, PCDHGC3, PCOLCE, PCOLCE2, PCSK1, PCYOX1, PHF19,
PHLDB1, PIGK, PIGO, PIGS, PIGT, PIM2, PIMREG, PLA2R1, PLBD2, PLCE1, PLEC, PLIN3, PLK1, PLK4, PLOD1, PLOD3, PMEPA1, POC1A, POFUT1, POLH, POLK, POLR2L, POMT1, PON2, PPT1,
PRC1, PRCP, PRKCSH, PRKDC, PROS1, PRSS23, PSMC3IP, PSRC1, PTGFRN, PTK7, PTPRA, PTTG1, RAB33B, RACGAP1, RAD51, RAD51AP1, RAD54L, RAET1E, RAET1G, RBL1, RCAN3, RDH11, RECK, RFC2, RFC3,
RIBC2, RNASEH2A, RNF145, ROGDI, RPL39L, RRM1, RRM2, RTN2, RUMY4, S100A10, S100A13, S100A4, S100A6, S100A9, SACK1D, SDC1, SDC2, SEMA4F, SERINC3, SESN3, SETBP1, SGCD, SGO1, SGO2, SH3BGRL,
SHCBP1, SHMT1, SIAE, SKA1, SKA2, SKA3, SLC12A2, SLC16A3, SLC25A15, SLC29A1, SLC2A12, SLC38A2, SLC39A10, SLC44A2, SLC4A8, SLC9A7, SMAD9, SMC4, SMPD1, SNTB2, SPAG5, SPAM1, SPARC, SPC24, SPC25,
SPIN4, SSBP3, STEAP3, STIL, STMN1, STOML1, SUMF2, SUN2, TACC3, TCF19, TCF7L2, TCTN1, TECR, TFF3, TGFBI, TGM2, TGOLN2, THBS1, THBS3, THY1, TK1, TM4SF1, TM9SF2, TMEM123, TMEM131L,
TMEM165, TMEM179B, TMEM237, TMEM25, TMEM39B, TMPO, TMX1, TNS1, TOP2A, TPGS2, TPI1, TPX2, TRAM1L1, TRAM2, TRIP13, TROAP, TSPAN2, TSPAN4, TTK, TUBA1B, TUBB, TUBB4B, TUBG2, TYMS, UBE2C,
UBE2S, UBE2T, UGGT2, UHRF1, UXS1, UXT, VCAN, VCL, VKORC1, VRK1, VWA5A, WDR76, ZDHHC15, ZMYND10, ZNF608, ZWILCH, ZWINT
